Gene list: Meloxicam-0.6 mg/kg in Corn Oil-Rat-Kidney-3d
Species: Rattus norvegicus
Database: Enrichr library DrugMatrix
Set type: genes differentially expressed in rat or human cells and tissues after a compound
Resource: https://ntp.niehs.nih.gov/drugmatrix/

Up-regulated or higher (358):
Lypla1, Imp4, Tmed10, Ndufa3, Ugdh, Mdh2, Srsf5, Sub1, Osgin1, Ivns1abp, Sod1, Tmem252, Ca2, Dpm2, Cnn3, Mtmr11, Selenoh, Napa, Derl1, Inmt, Slc25a4, Ninj1, Ifngr1, Herpud1, Rhog,
Cyb5b, Sptlc1, Gstm1, Smad5, Itm2c, Pgam1, Dynll1, Abhd17c, Ctsh, Cdc42, Odc1, Slc9a3, Clns1a, Pdlim4, Snx5, Washc3, Thada, Rexo2, Mif, Chpt1, Mccc1, Kif15, Ephx2, Gatm, Dao,
Mgp, Cyp4a8, Ubl3, Hccs, Ndufv2, Rps8, Calm2, Gal, Hmgb1, Fxyd2, Stn1, Cyb5a, Ssrp1, Gucy1b2, Hrk, Ndfip1, Nipsnap1, Zfx, Psmd6, Fhl1, Mdh1, Abt1, Psmb4, Acss2, Sae1,
Apcs, RGD1565157, Enpep, Abca2, Ctsl, Bckdhb, Tln2, Rfc1, LOC100912041, Lamtor2, Tmem176a, Rpl35a, Lamtor1, Stmn1, Apoo, Pnp, C1qa, Dcn, Slco1a1, Folr1, RT1-DMb, Alad, Akap4, LOC685548, Cuta,
Prlr, Spcs3, Umod, Cth, Asic3, Prdx1, Araf, Prdx2, Rhoc, Isyna1, Rps10, Amfr, Slc38a3, Ppp1ca, Rab11a, Psme1, Atp5mc1, Trap1, Slc7a12, Atp1a3, Sctr, Akr7a3, Tpt1, Tmed2, Sdcbp,
Rnf19a, Gstp1, Xpo1, Rin2, Ndufb11, Ppp1r1a, Arf4, Copz2, Bach1, Vapb, Pacc1, Kdelr1, Atp5f1c, Tmem205, Epcam, St3gal6, Fkbp1a, Glul, Mrps30, Grpel1, Fkbp5, Farsb, Avpr2, Hspbp1, Pdcd2,
Psmc5, Snrpb, Gng13, Arl8b, Itprid2, Vamp2, Trmt2a, Cr1l, Jup, Chmp6, Trak1, Adra1b, Aadat, Wls, Bri3, Anxa1, Atp5pb, Clcn1, Pnrc2, Luc7l2, Uqcrc2, Tff3, Psma6, C1qbp, Immt,
Unc50, Psmd5, Ube2b, Id2, Scn1b, Rpl13a, Arl8a, Agrn, Smtnl2, Ndufs2, Ndufb8, Ddi2, Rrp1, Trim28, Abhd8, Arl2bp, Calm3, Ppp2ca, Cpq, Ces1c, Dusp7, Snw1, Tuba1b, Stt3b, C1qc,
Mtch2, Rps3a, Nifk, Btf3, Park7, Kdelr2, Egf, Tbca, Kmt2e, Tceal9, Pabir1, Hypk, Gpm6a, Cdc50a, Slc22a12, Rap1gap, C1qb, Zfp746, Lrrc42, Plec, Psma2, Gss, Pex5, Ibsp, Clta,
Nedd8, Ppp1r1b, Gdi2, Crem, Sar1b, Tgoln2, Mrps5, Rbm3, Lypla2, Nptn, Rhoa, Adh1c, Atp6ap2, Irf7, Ndel1, Uqcrh, Son, Hnmt, Bbs2, Ywhah, Tsc22d1, Churc1, Gclm, Slco1a8, Tmem50a,
Chd1l, Atp5mf, Snapin, Rbis, Pdzk1ip1, Rpl39, Hk1, Cndp1, Ppp3ca, Aspg, Psmc1, Cib1, Atp6v1f, Mat2b, Sult1c2a, Ipmk, Zc3h15-ps3, Rnls, Lyz2, Rps7-ps20, Thap4, Dnaja2, Gpx3, Fmo5, Gamt,
Acsl4, Ppp2cb, Pgcka1, Rbp1, LOC103690178, Cltrn, Mfn2, Rnf128, LOC120101643, Picalm, Ciao2b, Spp1, Pttg1ip, Esd, Ldha, Glyatl2, Grem1, Aif1, Cox5a, Cldn3, Ppp1cc, Srbd1, Ndufa5, Hprt1, Arl1,
Rapgef5, Tsc22d4, Sec31a, Ankrd13c, Ethe1, Cdo1, Gbe1, Cryab, Fcho2, Tob2, Tsku, Ndufb7, Hif1a, Aldh6a1, Ndufb5, Timm23, Dpp4, Ap2m1, Urod, Mrpl43, Abi1, Sult1a1, Cela1, Eps8, Rheb,
Shmt2, Vegfa, Mrpl53, Cldnd1, Maged2, Klf9, Nme2, Ndufs6, Hadh, Eif2s2, Tmub1, Rps20, Ezr, Slc4a4, Vps29, Zfand6, LOC690109, Snrpel1, Mpst, Ipo7, Eif4a1, Fcgrt, Rps17, Cfl1, Pkd2,
Khdc4, Gchfr, Stx7, Fbxo9, Per1, Hacl1, Acyp1, Usp14

Down-regulated or lower (242):
Prodh2, Acy1, Crtap, Nit2, Get4, Tubb4b, Pgrmc1, Me1, Cops6, Pdia3, Tmem126a, Psmb7, Bkgd, Dst, Ldhb, Popdc2, Hspa5, Mtmr6, Mpp1, Rps19, Hadhb, Pecr, C18h18orf32, G0s2, Anpep,
Ccdc126, Marchf6, Rps6, Mrpl16, Copz1, Fam98a, Acadm, Ranbp1, Suclg1, Crat, Retsat, Napg, Pah, Mrpl18, Rpl12, Tardbp, Bnip3l, Rps11, Lamp1, Txndc15, Emc10, Slc7a9, Acsm2, Coa5, Rere,
Dmac1, Zfp36l2, Rpl10, Psph, Nlgn2, Pitpnb, Sesn1, Canx, Atp5mc2, Tln1, Msrb1, Zfp36l1, Cisd3, Ddc, Ptcd3, Iah1, Cyp2e1, L3mbtl2, RT1-Da, Ren, Selenbp1, Clk4, Slc37a4, Tpcn1, Lrpap1,
Gstt3, Timm17a, Cisd1, Golga5, Fbp1, Calb1, Slc19a1, Fibp, Scn4a, Dusp2, Akr1a1, Sumo3, Scoc, Crocc, Kctd6, Maf1, Smco4, Tprg1l, Mpc1, Anapc2, Sec24b, Txnip, Cyp4b1, Nubp1, Cxxc5,
Serp1, Prph, Rai14, Smpd1, Ctbp1, Hexa, Mrps23, Bola3, Cbs, Dusp3, Rida, Dapk1, Cd63, Fn3k, Tmem14c, Cdhr5, Rpl23, Ccl2, Pklr, Usp3, Cxcl12, Ggh, Dnpep, Samm50, Srm,
Rpl29, Capn15, Selenop, Mgat3, Ccdc47, Tacr1, Flna, Dio1, Trappc4, Phpt1, Dek, Snx6, C13h1orf115, Glod5, Degs1, Rpl10a, Kmt2b, Vdac2, Dcxr, Abcc4, Mcrip2, Jun, Nptxr, Hspa8, Fos,
C17h6orf62-ps1, Pdcd6ip, Cotl1, Kcna2, Adora3, Aspa, Sparc, Mrfap1, Clp1, Mmp2, Podxl, Rps15, Cmbl, Pbld1, Galnt11, Htra1, Dstn, Cox7b, Eci3, Id3, RGD1561181, Inhbe, Cmpk1, Txn1, Pgk1,
Ehd1, Wdr83os, Ostf1, Numa1, Bdh2, Rangrf, Ptger3, Mrps12, Eps8l2, Hao2, Rnpep, Rhot1, Banf1, Adtrp, Dram2, Psmd2, Hmga2, Sostdc1, Upb1, Trappc2l, Cggbp1, Tmem41a, Psmd4, Grhpr, Cryz,
Gatad1, Fbln5, Ptprj, Cx3cl1, Sdhd, Comt, Trim32, Sdhb, Arpin, Sars1, Atp5mc3, Sf3b2, Slc3a1, G6pc1, Igfbp5, Slc25a10, Espn, P4hb, Nap1l4, Krt7, Oxa1l, Nrep, Abcf2, Tst, Pole4,
Nedd4, Mbd3, Acox1, Faap24, Hnrnpm, Rnf10, Nit1, Atp1b1, Sptbn1, Hrg, Cycs, Hspe1, Slc22a18, Elovl1, Pck1, Ahcy, Acaa2
